Valproic Acid-1340 mg/kg in Water-Rat-Liver-3d
Rattus norvegicus, Enrichr library DrugMatrix

Set type: genes differentially expressed in rat or human cells and tissues after a compound
Resource: https://ntp.niehs.nih.gov/drugmatrix/

Up-regulated or higher (341):
Aadat, Abat, Acaa1b, Acaa2, Acadl, Acadm, Acads, Acadvl, Acat1, Acox1, Acox2, Acsl4, Acsm2, Adh1c, Adi1, Adra1b, Adtrp, Aifm1, Aig1, Akr1c14, Alb, Aldh6a1, Anapc2, Ankrd13c, Aoc3,
Apoo, As3mt, Asic3, Tat, Atp1b1, Atp2b1, Atp5f1a, Atp5f1c, Atp5f1d, Atp5mc2, Atp5mc3, Atp5mf, Atp5pb, Atp5po, Avpr1a, B3gnt7, Banf1, Bcap31, Bckdhb, Btbd1, C1qbp, C3, C8b, Ca5a, Capn15,
Capn9, Ccl6, Ccng1, Cd74, Cdip1, Cdv3l1, Cept1, Cfl1, Chchd3, Chchd6, Chpt1, Cisd1, Clk3, Clpx, Cltc, Clu, Cmbl, Cmc1, Copa, Cops9, Cox5a, Cox7b, Cpne8, Cpq, Cpt1a,
Crat, Creb1, Creld2, Crot, Cstb, Ctsh, Cxcl9, Cyb5a, Cyp17a1, Cyp1a1, Cyp1a2, Cyp2c22, Cyp2c6, Cyp2e1, Cyp3a23-3a1, Cyp7a1, Dapk1, Ddx24, Ddx42, Decr1, Dgat2, Dhtkd1, Uox, Dnpep, Dstn,
Ebpl, Echdc2, Eci3, Egln1, Ehhadh, Eif3h, Emc3, Ephx1, Erlin1, Etfb, Ethe1, Faap24, Fabp1, Fabp7, Fads1, Fah, Fahd2a, Fbxw5, Fem1b, Fetub, Fh, Flna, Fmc1, Fmo5, Fth1,
Gabarap, Ghdc, Gldc, Gls2, Golm1, Gpha2, Gpm6a, Gpnmb, Gpsm3, Grhpr, Grpel1, Gsta3, Hadh, Hadhb, Herpud1, Hibadh, Hnrnpm, Hrg, Hsd17b10, Hspa5, Hspa8, Hspb8, Hspe1, Iars1, Ibsp,
Ilk, Impact, Itih3, Itih4, Jade1, Katnbl1, Kcna2, Kdelr2, Kmo, Kti12, Lage3, Laptm5, Leng9, Lipc, Lrpap1, Luc7l2, Lyve1, Lyz2, Macrod1, Manf, Maob, Mccc1, Mdh2, Mfn2, Mgat3,
Mgmt, Mgst1, Mpnd, Mrpl15, Mrpl30, Mrpl53, Mrps30, Mrps35, Mrps5, Mrps7, Msrb1, Mtarc1, Mtss1, Myd88, Myh9, Naxd, Ndel1, Ndufa3, Ndufa5, Ndufb10, Ndufb11, Ndufb5, Ndufb7, Ndufs7, Ndufv2,
Nit2, Nme2, Nnt, Nrbp2, Nudt7, Pabir1, Pah, Papss1, Park7, Pbld1, Pcca, Pcf11, Pck1, Pdlim1, Perp, Pfdn5, Pgam1, Pgap6, Pgcka1, Pigr, Pip5k1c, Pitrm1, Plaat3, Plac8, Plcg1,
Pld2, Plin3, Plpbp, Ppm1f, Prodh1, Prodh2, Psma2, Psma4, Psma5, Psmb3, Psmb7, Psmd2, Ptcd3, Ptgfrn, Ptpn7, Pxmp2, Rack1, Rai14, Ran, Rarres2, Rbm25l1, Rbm8a, Rbp1, Rcl1, Reep6,
RGD1561181, RGD1564906, Rnasek, Rpl10, Rpl10a, Rpl23, Rps10, Rps11, Rps17, Rps19, Rps20, Rps3a, Rps6, Rps8, Rpsa, Rrbp1, Rrp7a, RT1-Da, Sars1, Sat2, Scp2, Sdf4, Sdhb, Sdhd, Sds,
Sec11a, Sec11c, Selenof, Serpina3c, Serpini2, Shmt2, Slc27a2, Slco2b1, Slpi, Smad5, Snrnp25, Snx5, Sod1, Son, Spcs3, Spon2, Sptbn1, Stap2, Stard10, Stradb, Stt3b, Suclg1, SULT1C1, Sult1e1, Sult2a1,
Tacr1, Tfrc, Tgoln2, Timm10, Timm8a1, Tln2, Tm4sf4, Tmem150a, Tmem167b, Tmem176a, Tmt1a, Tnfrsf11b, Trap1, Trappc13, Trnt1, Tubb4b, Txn1, Tyrobp, Ufsp2, Ugdh, Unc5a, Upb1, Upf3b, Uqcrc2, Uqcrh,
Urah, Urod, Usp2, Vdac3, Vegfa, Vnn1, Vps33b, Vps51, Washc3, Wbp2, Wdr13, Wfdc2, Xpo1, Xylb, Yipf1, Zfx

Down-regulated or lower (259):
Abcb11, Abcb6, Abcc2, Abcc6, Acly, Acp2, Acp3, Adora3, Akr1a1, Akr1d1, Akr7a3, Alas2, Aldh3a2, Amacr, Ang, Apcs, Apoa1, Apoa2, Apoa5, Apoc1, Arhgef19, Asgr2, Atp5mc1, Azgp1, Baat,
Bacc1, Bach1, Bsg, Bzw1, C1s, C4bpa, C4bpb, C5l1, C9, Ca3, Carhsp1, Cavin3, Cd14, Cd1d1, Cd302, Cdc42, Cdo1, Ces1c, CES5, Cfi, Cib1, Cib2, Cideb, Clic2, Clybl,
Comt, Copb2, Cp, Cpb2, Cpn1, Creg1, Crem, Crym, Csad, Csrp1, Ctdsp1, Cth, Ctla2a, Ctsc, Cxcl12, Cyp2a2, Cyp2c11, Cyp3a18, Cyp51, Dcxr, Dio1, Dnajc3, Dpys, Dram2, Dus1l,
Eef1b2, Enpp2, Ephx2, Erp29, F10, Fasn, Fbxo9, Fcna, Fgb, Fkbp1a, Fmo1, Ftcd, G0s2, G6pc1, Gadd45a, Gbe1, Gc, Gckr, Gclm, Gjb1, Gk, Glul, Gne, Gnmt, Gstm1,
Gstp1, Gstt3, Guk1, Gys2, H1f0, Haao, Hacl1, Hao2, Hhex, Hmga2, Hp, Hsd17b2, Hsd17b6, Htra1, Inhbe, Inpp5d, Insig2, Isca2, Isyna1, Itm2c, Jtb, Khk, Pnp, Kynu, Lamtor1,
Lcat, Ldha, Ldhal1, LOC120101643, LOC302085, Mal2, Map2k5, Mgat1, Mgat4b, Mif, Mpc1, Mrpl10, Mrpl16, Mrps14, Mrps31, Mvk, Ncln, Net1, Nfe2l2, Nit1, Nlgn2, Nme1, Nr1i2, Nrep, Nsdhl,
Nt5e, Osbpl9, Osgin1, P4hb, Pdia3, Pdia5, Pecr, Pemt, Pgrmc1, Pklr, Plg, Plpp3, Pmvk, Pnrc1, Pc, Pon1, Popdc2, Ppa1, Ppp1cc, Prdx1, Proc, Prph, Psmc4, Psmd4, Psme1,
Psme4, Pts, Pttg1ip, Pyroxd2, Rab29, Rab5if, Rbks, Rbm39, Rdh11, Rdh7, Retsat, Rmnd5a, Rnase4, Rnaset2, Rpl12, Rpl32, Rpl39, Rpl6, Rps15, Rraga, Sar1b, Sc5d, Scoc, Sdc2, Sec22b,
Sec31a, Selenop, Serf2, Serp1, Serpina10, Serpina3m, Serpina3n, Serpind1, Serping1, Sert1, Sigmar1, Slc16a1, Slc22a1, Slc25a30, Slc34a2, Slc37a4, Slc46a1, Slc66a2, Slco1a1, Smap2, Smim7, Snrpel1, Snw1, Snx2, Sparc,
Srsf5, Stac3, Sult1a1, Sumo3, Swi5, Tars1, Tbce, Tceal8, Tcp1, Timm13, Tmem14c, Tmem205, Tmem41a, Tmem50a, Tmem97, Tor1a, Tpt1, Tsc22d1, Tspan12, Tst, Ttn, Txndc15, Ube2e2, Ube2g1, Ubl3,
Ugp2, Ugt2b15, Use1, Uso1, Vkorc1, Vps25, Vtn, Ypel3, Zfp36l1
